Gene list: 15d captopril
Species: Rattus norvegicus
Database: Enrichr library TG GATES 2020
Set type: genes differentially expressed in rat or human cells and tissues after a compound
Resource: https://toxico.nibiohn.go.jp/english/

Genes (56):
Abcb1a Acaca Acly Acot2 Acsm2 Adh4 Akr1c8 Aldh1a1 Atp8b4 Cav2 Clcn6 Clybl Col1a2 Col8a1 Crym Cyp4a1 Dock11 Dusp1 Etfbkmt Gadd45g Gde1 Golm1 Gpx2 Gsta3 Hsd17b2
Hsdl2 Idi1 Ier5 LOC100912031 Mest Nr0b2 Nt5e Pde4b Pklr Pyroxd2 Rab30 Ripk4 Rtp3 Scd Shisa3 Skil Slbp Slc16a10 Slc2a5 Slc4a4 Slfn3 Smad7 St6galnac3 Thbd Thumpd1
Tm7sf2 Trib1 Ugt2b34l1 Usp2 Xiap Zfp451
